NUP35 (DataSet_04_016)
Homo sapiens, KnockTF

Method: differential expression after knockdown or knockout of a transcription factor or cofactor; direction is not given

Most changed genes, in the source's order (500):
SYT1, SSH3, PARP8, GREB1, LRRC32, TMSB15B, ZBTB20, KCNMB4, RTKN2, ATP6V1C2, FSTL4, LAMA2, ABCA9, NAALADL2, MAP3K13, VWA1, POPDC1, SLC8A2, PPP1R3A, FZD3, UBASH3B, KATNAL2, CFAP96, PRKD1, TMPRSS15,
YBX2, ACVRL1, FGG, GOLM1, ADCY1, BEGAIN, ABCA6, COL9A2, HLF, MGAT4A, ERC2, CCDC148, ATP10D, MOV10L1, DDX60, ANKFN1, LOC100294362, APOL3, PGM1, DCST2, PPP4R4, CACNA1A, NLRP7, FAAH2, EPSTI1,
LBX2, CORIN, C1orf21, KCNMA1, ITGA10, RBM44, MAGEA2B, FAM81B, NME3, PKD1L2, PURG, TSPAN32, MSR1, TMEM92, TTC39A, KRT15, VASH1, KIF1A, CTLA4, HSPA12A, ABTB2, PALM2AKAP2, RTN4R, CDKL5, NUP35,
ZNF385B, MLLT3, CCDC102A, LRRK1, CPA5, KRTCAP3, GLI1, CEACAM1, PCYT1B, PRICKLE1, CCNB3, COL24A1, IKZF2, NTS, SULT1C4, B9D2, HDAC9, PYROXD2, MAPT, DHRS9, RSPH10B, TPPP, TUBA8, PLLP, CRYBA4,
TP53TG3B, MYBL1, IL33R, TSPAN18, MNX1, EFEMP1, SYNPO, CRISP3, SLC29A4, TIGD4, CAMK2D, TNFRSF11A, MYO5B, SERPINB5, SERINC2, SLC23A1, DTX4, HYDIN, IRS1, CUEDC1, KRT79, ADAM22, CTNNA2, DNAJA4, ABCA13,
DLL4, AEBP1, TIMP3, ZNF516, AKNAD1, SYPL2, SLC2A10, SCAND1, ZNF214, SLC4A11, ARHGAP10, SLC41A2, CRLF1, SOX7, SCN8A, SIPA1L3, MYO15B, FGL1, ATP8A2, CHST7, SGCB, ANGPTL4, LCN15, RPS2P32, NAALADL1,
ZNF709, CAV1, TLR1, USP43, PLEKHN1, NELL2, C16orf46, PCDHGB2, SPATA21, RIC3, XG, GCKR, TAMALIN, MAP3K15, SLAIN1, PLSCR4, OR1F1, RGPD5, FRMD4B, TPRXL, PCDHGA9, PTCD1, KDM4C, REM2, COL7A1,
RAPGEF4, MYO1H, CA3, FSIP1, CLCN4, APBB2, FLJ30679, VNN2, HERC6, BCAS4, ABLIM3, CA9, BOLL, EML1, CHRD, ESR1, ALPK3, SLC60A1, UCP3, KCNH8, TCEA3, SEMA3B, ADAM32, GRIP1, RSPH4A,
SIGLEC10, ELF3, SHF, BAIAP3, SULT1A2, ZNF358, OR4F21, SAP25, EPB41L4A, TBX6, SYNPO2L, TBC1D16, OR2AG1, ART3, TBC1D3, CHN1, ZFP37, CADPS2, CUBN, LRIT3, PERP, TRAPPC5, ASTN2, FJX1, GPR162,
ZNF773, CD109, SLC16A4, PTPRZ1, CHD5, DOCK10, RBMS1, THAP8, TRIM73, NLRP11, DENND1C, PLEKHA7, ARHGEF16, FGF22, GBX2, CORO1A, GLB1L3, NUAK2, TMEM106A, GNG4, TECPR2, RFPL4A, PTPRM, HTR7, ITGA6,
PIGY, IFI27, SEMA3F, ALDH3A2, LOC442028, ANKAR, KLRC3, NRP1, MYL9, CYP2E1, DSG3, BSN, MTSS1, ENTHD1, WASF3, GNAO1, WIPF1, SERPINB8, PLAC1, CD274, ABCB11, LDHD, RGPD8, MAP3K10, PIK3R1,
GRIK5, FTCD, KLF8, LRP1, SH3BP4, EDA2R, LRRC4B, RGL1, CCDC85B, CYP4F2, PAPOLB, CACNB3, ZNF85, ABCC3, MYLK2, GLRA3, NXF4, TMED6, GBP4, ZNF682, TBX3, EGR2, PLA2G2C, TMEM86B, APOC2,
TRPC3, SH2D6, ZFP90, ADCY6, DCN, AMH, DUSP8, TNFSF10, ACOXL, LY86-AS1, CEACAM22P, TEX14, ADCY10, PRSS38, ECHDC2, GFAP, FAM174B, RASGRP3, CFHR3, PRTG, STXBP6, ADM2, CNTNAP2, SP5, CDKN1C,
FBRSL1, PANX3, MCC, HHAT, LRGUK, CAMK1D, PCDHGA8, MGAM, IL17RE, HPX, UNC13A, LDOC1, ARG1, IFITM2, KASH5, ABCD1, STYK1, MYH3, TANC1, TGFBR2, CAPNS2, DLX4, CARINH, IRAG1, KLF7,
RPSAP9, B3GNT4, GPR19, ITGA7, SHANK1, RGS3, PDF, RABEP2, CASKIN2, PYGM, SLC4A4, KLRF1, REN, HOXC10, LMF1, MMP11, PRKCE, ZNF563, RBM14-RBM4, LIMS3, TM4SF1, SPRR2D, LAT2, SMPD3, NPFFR2,
MS4A2, GTF2IRD2, ZNF223, EID3, H1-4, ZNF547, CYRIA, SERPINE1, ZC3H11D, SLC16A13, LGI4, PHLDA1, PTCH2, ZNF560, LY6G6C, APOC1P1, PMFBP1, RNLS, ZNF446, VENTX, ACSL5, CDON, ZNF264, SYTL2, STC1,
SH3TC1, BCAM, TRO, PHKG1, SPRR2F, FHL1, CYTH4, MAP4K1, B4GALT6, OGFRL1, TNN, TSKS, BIN1, CYP19A1, GPR161, VLDLR, GOLGA7B, ITGB2, ANKRD33, PKHD1, DSEL, ZNF556, ANKRD20A4P, MAGEB10, P4HTM,
TRDN, NUDT11, COL6A6, OR2L1P, CEBPA, GSTO2, LST1, ZDHHC11, SHISA4, RAB34, AGBL2, C17orf67, SLC26A1, MT1X, TKTL1, FCGR3B, SOX18, SERPINC1, PKD2, CATSPER1, ZNF296, VPS37D, CPZ, PRDM11, FAM171A2,
TGM1, KCTD19, SH2D1A, FOSL2, PTGIR, FN1, MAGEB16, APBB1, LY6G6F, SPINK5, CTTNBP2NL, SHC4, HBQ1, FCRLA, S1PR5, SNAI3, H2AC18, PATL2, SMPDL3B, HOXC13, SETBP1, CSTA, HAVCR2, PRDM1, ZNF22-AS1,
CARMIL2, TUBA3C, IFIH1, LRRC46, PPP2R3A, SMAD1, PTPN6, AKT3, SFRP5, BCO2, ROGDI, DLG4, RGS9, PALM, FAM186B, PIGZ, SLC16A10, ZNF878, BDH1, ARSB, DGKG, NCR3, WAS, ELMO1, PARD3B
